LJP005 SKBR3 24H-TG-101348-10
Homo sapiens, Enrichr library LINCS L1000 Chem Pert

Set type: genes differentially expressed after treatment with a drug or compound
Resource: https://clue.io/

Up-regulated or higher (88):
- ACSL3 (acyl-CoA synthetase long chain family member 3)
- ALDOC (aldolase, fructose-bisphosphate C)
- ARMCX2 (armadillo repeat containing X-linked 2)
- BNIP3L (BCL2 interacting protein 3 like)
- CA2 (carbonic anhydrase 2)
- CD9 (CD9 molecule)
- CDKN1A (cyclin dependent kinase inhibitor 1A)
- CEMIP2 (cell migration inducing hyaluronidase 2)
- CGA (glycoprotein hormones, alpha polypeptide)
- CTSB (cathepsin B)
- CTSK (cathepsin K)
- DNAJC6 (DnaJ heat shock protein family (Hsp40) member C6)
- EDNRB (endothelin receptor type B)
- ENPP4 (ectonucleotide pyrophosphatase/phosphodiesterase 4)
- FADS2 (fatty acid desaturase 2)
- FBN2 (fibrillin 2)
- FOLR1 (folate receptor alpha)
- FYN (FYN proto-oncogene, Src family tyrosine kinase)
- GAL (galanin and GMAP prepropeptide)
- GBE1 (1,4-alpha-glucan branching enzyme 1)
- GLRX (glutaredoxin)
- GSTM3 (glutathione S-transferase mu 3)
- H1-2 (H1.2 linker histone, cluster member)
- H2AC11 (H2A clustered histone 11)
- H2AC6 (H2A clustered histone 6)
- H2BC12 (H2B clustered histone 12)
- H2BC12L (H2B clustered histone 12 like)
- H2BC21 (H2B clustered histone 21)
- H2BC5 (H2B clustered histone 5)
- H2BC6 (H2B clustered histone 6)
- H2BC7 (H2B clustered histone 7)
- H3C10 (H3 clustered histone 10)
- HACD1 (3-hydroxyacyl-CoA dehydratase 1)
- HLA-C (major histocompatibility complex, class I, C)
- HMGCS1 (3-hydroxy-3-methylglutaryl-CoA synthase 1)
- HS3ST2 (heparan sulfate-glucosamine 3-sulfotransferase 2)
- IDI1 (isopentenyl-diphosphate delta isomerase 1)
- IER5 (immediate early response 5)
- IKZF1 (IKAROS family zinc finger 1)
- IL13RA2 (interleukin 13 receptor subunit alpha 2)
- IL6ST (interleukin 6 cytokine family signal transducer)
- INSIG1 (insulin induced gene 1)
- ITGA6 (integrin subunit alpha 6)
- ITM2C (integral membrane protein 2C)
- ITPRID2 (ITPR interacting domain containing 2)
- LAMP2 (lysosome associated membrane protein 2)
- LRP4 (LDL receptor related protein 4)
- LRPAP1 (LDL receptor related protein associated protein 1)
- MAN1A1 (mannosidase alpha class 1A member 1)
- MAN2A1 (mannosidase alpha class 2A member 1)
- METRN (meteorin, glial cell differentiation regulator)
- MOXD1 (monooxygenase DBH like 1)
- NMB (neuromedin B)
- NPC1 (NPC intracellular cholesterol transporter 1)
- NPC2 (NPC intracellular cholesterol transporter 2)
- NR4A2 (nuclear receptor subfamily 4 group A member 2)
- OAT (ornithine aminotransferase)
- OSBPL8 (oxysterol binding protein like 8)
- PCDH9 (protocadherin 9)
- PCNA (proliferating cell nuclear antigen)
- PHYH (phytanoyl-CoA 2-hydroxylase)
- PKP2 (plakophilin 2)
- PPBP (pro-platelet basic protein)
- PRAF2 (PRA1 domain family member 2)
- PRKAR2B (protein kinase cAMP-dependent type II regulatory subunit beta)
- PTP4A1 (protein tyrosine phosphatase 4A1)
- PYGL (glycogen phosphorylase L)
- RGCC (regulator of cell cycle)
- RHOV (ras homolog family member V)
- ROBO1 (roundabout guidance receptor 1)
- RSRP1 (arginine and serine rich protein 1)
- SAT1 (spermidine/spermine N1-acetyltransferase 1)
- SATB1 (SATB homeobox 1)
- SATB2 (SATB homeobox 2)
- SCAND1 (SCAN domain containing 1)
- SERPINA5 (serpin family A member 5)
- SERPINE2 (serpin family E member 2)
- SH3BP5 (SH3 domain binding protein 5)
- SLC12A2 (solute carrier family 12 member 2)
- SPAG4 (sperm associated antigen 4)
- STXBP1 (syntaxin binding protein 1)
- TENT5A (terminal nucleotidyltransferase 5A)
- THBS1 (thrombospondin 1)
- TIPARP (TCDD inducible poly(ADP-ribose) polymerase)
- TSPAN3 (tetraspanin 3)
- VAT1 (vesicle amine transport 1)
- WASHC4 (WASH complex subunit 4)
- YPEL5 (yippee like 5)

Down-regulated or lower (107):
ACSL5, ADAMTS1, ADH1B, ADIRF, AIM2, ALDH1A1, ANK3, ANP32A, APOL3, AZGP1, BHLHE41, C4BPA, CA12, CALB1, CCL2, CCN1, CCNB1IP1, CDK4, CDKN2C, CNDP2, CRELD2, CRYAB, CYB5A, DAXX, DCN,
DECR1, DENND2D, DEPP1, ELF3, EML3, EMP2, FBLN1, FCER1A, FHL1, FHL2, FOLR1, GBP2, GIMAP4, GPX3, GRB14, HSPB1, IER3, IGF1, IMPA2, KLK10, KRT18, KRT19, KRT7, KRT8, KYNU,
LAD1, LY75, MAL, MCM5, MGP, MOCOS, MX2, MYC, MYO5C, NFIB, NIBAN1, NNMT, NUP62, PARP2, PCBD1, PDZK1IP1, PLA1A, PLAC8, PLXNB2, POLE2, POSTN, PPL, PRKCD, PRODH, PSMB8,
PTGIS, RAB25, RBKS, RELN, RTN1, S100A2, S100A7, S100A9, SASH1, SCGB1D2, SCGB2A2, SEL1L3, SERPINE1, SFN, SLC20A1, SORBS2, SORBS3, SPDEF, SPP1, STRA13, SYNGR3, TACSTD2, TM4SF1, TMC5, TMEM109,
TMEM97, TNFAIP2, TPM1, TSPAN4, TSPO, VTCN1, XBP1
